# CRCGN012_HEPG2_24H:O16

Organism: Homo sapiens
Source: Harmonizome dataset Carcinogenome Chemical Perturbation Carcinogenicity Signatures
Set type: small molecule perturbation
Association: gene-small molecule perturbation associations by differential expression of gene following small molecule perturbation
Measurement: gene expression by L1000 assay

cyclopentanone oxime 5.15 um perturbation at 24 h in HEPG2 (Carcinogenome)

Increased expression (35):
PPARG, CSK, TIMP2, HERC6, UBQLN2, DYNLT3, RELB, INPP4B, CLPX, LYN, SNAP25, DDX42, PFKL, JADE2, DCUN1D4, IFI44L, TLR4, CGRRF1, PAF1, LPAR2, MX2, RRAGA, CCL2, OAS2, ZNF528,
IFI44, KLHL9, OBI1, ZNF222, MAP3K4, IFNGR2, ZNF589, MMP1, OAS1, OGFRL1

Decreased expression (31):
LDHD, CCNB2, CCDC86, DHRS7, NT5DC2, ENOPH1, UGDH, HERPUD1, IARS2, ISOC1, TLCD3A, HSD17B11, MAP7, YME1L1, HMG20B, PCNA, REEP5, GNA11, OXA1L, CCNB1, EGF, WASHC4, IPO13, SPINT1, DNAJC15,
PAGE4, TCEA2, GET3, CD69, ANKRD10, KLK2
